# CPC009 VCAP 6H-BRD-K56593336-10.0

Organism: Homo sapiens
Source: Enrichr library LINCS L1000 Chem Pert
Set type: genes differentially expressed after treatment with a drug or compound
Resource: https://clue.io/

Up-regulated or higher (41):
AAGAB, ALDH18A1, ALDOB, AMT, AMZ2, ANK1, APBB2, AQP1, BDH2, BICD2, BIN1, BSPRY, CANT1, CDHR1, CEP97, CRIM1, DICER1, DLGAP4, DNAJC4, DNAJC9, EHMT1, EML3, ERLIN1, GATA3, HSP90B1,
HSPH1, IGHM, KANSL1L, KLHL21, LOXL1, MELK, OAS1, PHGDH, PLXNA1, PTK2B, SMARCA4, SOX11, SYNGR3, TBC1D31, TMEM258, ZNF586

Down-regulated or lower (22):
- ABCE1 (ATP binding cassette subfamily E member 1)
- ARMH3 (armadillo like helical domain containing 3)
- ATP6V1C1 (ATPase H+ transporting V1 subunit C1)
- BCL7A (BAF chromatin remodeling complex subunit BCL7A)
- CCNC (cyclin C)
- CDC42BPA (CDC42 binding protein kinase alpha)
- CENPS (centromere protein S)
- CEP68 (centrosomal protein 68)
- CLU (clusterin)
- COL14A1 (collagen type XIV alpha 1 chain)
- ENSA (endosulfine alpha)
- FAM53B (family with sequence similarity 53 member B)
- FERMT2 (FERM domain containing kindlin 2)
- GABBR2 (gamma-aminobutyric acid type B receptor subunit 2)
- GRM5 (glutamate metabotropic receptor 5)
- HAVCR1 (hepatitis A virus cellular receptor 1)
- HTR2C (5-hydroxytryptamine receptor 2C)
- MAPKAPK2 (MAPK activated protein kinase 2)
- MIA2 (MIA SH3 domain ER export factor 2)
- NRSN2 (neurensin 2)
- PSG3 (pregnancy specific beta-1-glycoprotein 3)
- TMEM132A (transmembrane protein 132A)
